Ferulic acid_NCI-H1573
Homo sapiens, Harmonizome dataset Tahoe Therapeutics Tahoe 100M Perturbation Atlas

Ferulic acid perturbation in NCI-H1573 cell line (Tahoe Therapeutics)

Set type: drug perturbation
Association: gene-drug perturbation associations by differential expression of gene following drug perturbation
Measurement: gene expression by RNA-seq

Increased expression (100):
- NDRG1 (N-myc downstream regulated 1)
- FAM13A (family with sequence similarity 13 member A)
- NAMPT (nicotinamide phosphoribosyltransferase)
- TBC1D22A (TBC1 domain family member 22A)
- EGFR (epidermal growth factor receptor)
- PLEC (plectin)
- MKI67 (marker of proliferation Ki-67)
- ARRDC3 (arrestin domain containing 3)
- CAMTA1 (calmodulin binding transcription activator 1)
- NGLY1 (N-glycanase 1)
- GAPDH (glyceraldehyde-3-phosphate dehydrogenase)
- CES1 (carboxylesterase 1)
- MYH9 (myosin heavy chain 9)
- RUNX1 (RUNX family transcription factor 1)
- PHLDA1 (pleckstrin homology like domain family A member 1)
- FHIP1A (FHF complex subunit HOOK interacting protein 1A)
- RBPJ (recombination signal binding protein for immunoglobulin kappa J region)
- PABPC1 (poly(A) binding protein cytoplasmic 1)
- AGO2 (argonaute RISC catalytic component 2)
- PRRC2C (proline rich coiled-coil 2C)
- TOP1 (DNA topoisomerase I)
- KCNMA1 (potassium calcium-activated channel subfamily M alpha 1)
- EEF2 (eukaryotic translation elongation factor 2)
- CYP24A1 (cytochrome P450 family 24 subfamily A member 1)
- ADAM17 (ADAM metallopeptidase domain 17)
- SPAG9 (sperm associated antigen 9)
- ELL2 (elongation factor for RNA polymerase II 2)
- RICTOR (RPTOR independent companion of MTOR complex 2)
- KMT2E (lysine methyltransferase 2E (inactive))
- HELZ (helicase with zinc finger)
- WDR45B (WD repeat domain 45B)
- CSNK1A1 (casein kinase 1 alpha 1)
- KCMF1 (potassium channel modulatory factor 1)
- TMEM165 (transmembrane protein 165)
- UBA6 (ubiquitin like modifier activating enzyme 6)
- GSK3B (glycogen synthase kinase 3 beta)
- HOOK2 (hook microtubule tethering protein 2)
- ANKRD10 (ankyrin repeat domain 10)
- UBE2D3 (ubiquitin conjugating enzyme E2 D3)
- HUWE1 (HECT, UBA and WWE domain containing E3 ubiquitin protein ligase 1)
- FTH1 (ferritin heavy chain 1)
- PTPRJ (protein tyrosine phosphatase receptor type J)
- DDX17 (DEAD-box helicase 17)
- P4HB (prolyl 4-hydroxylase subunit beta)
- UVRAG (UV radiation resistance associated)
- H1-0 (H1.0 linker histone)
- KDM6A (lysine demethylase 6A)
- RNF145 (ring finger protein 145)
- PPP6R3 (protein phosphatase 6 regulatory subunit 3)
- SMG1 (SMG1 nonsense mediated mRNA decay associated PI3K related kinase)
- ANKRD11 (ankyrin repeat domain 11)
- LOC112694756 (uncharaterized LOC112694756)
- ZNF292 (zinc finger protein 292)
- SMAD3 (SMAD family member 3)
- PPFIA1 (PPFI scaffold protein A1)
- TXNRD1 (thioredoxin reductase 1)
- TNIP1 (TNFAIP3 interacting protein 1)
- MT2A (metallothionein 2A)
- HYOU1 (hypoxia up-regulated 1)
- BNIP3L (BCL2 interacting protein 3 like)
- NPTN (neuroplastin)
- SOD2 (superoxide dismutase 2)
- TSC22D2 (TSC22 domain family member 2)
- PGK1 (phosphoglycerate kinase 1)
- HIVEP2 (HIVEP zinc finger 2)
- USP9X (ubiquitin specific peptidase 9 X-linked)
- DNAJC3 (DnaJ heat shock protein family (Hsp40) member C3)
- TFG (trafficking from ER to golgi regulator)
- RPS3 (ribosomal protein S3)
- KANSL1 (KAT8 regulatory NSL complex subunit 1)
- SRRM2 (serine/arginine repetitive matrix 2)
- OGA (O-GlcNAcase)
- ATP13A3 (ATPase 13A3)
- OGT (O-linked N-acetylglucosamine (GlcNAc) transferase)
- GCLC (glutamate-cysteine ligase catalytic subunit)
- MCL1 (MCL1 apoptosis regulator, BCL2 family member)
- HNRNPU (heterogeneous nuclear ribonucleoprotein U)
- PUM2 (pumilio RNA binding family member 2)
- RNMT (RNA guanine-7 methyltransferase)
- DTNA (dystrobrevin alpha)
- ZC3H11A (zinc finger CCCH-type containing 11A)
- YEATS2 (YEATS domain containing 2)
- SEMA4B (semaphorin 4B)
- DDX6 (DEAD-box helicase 6)
- NFAT5 (nuclear factor of activated T cells 5)
- NDUFV2 (NADH:ubiquinone oxidoreductase core subunit V2)
- UBE2O (ubiquitin conjugating enzyme E2 O)
- EP300 (EP300 lysine acetyltransferase)
- ARID2 (AT-rich interaction domain 2)
- CEMIP (cell migration inducing hyaluronidase 1)
- SLCO4A1 (solute carrier organic anion transporter family member 4A1)
- SLC6A6 (solute carrier family 6 member 6)
- BHLHE40 (basic helix-loop-helix family member e40)
- ARGLU1 (arginine and glutamate rich 1)
- P4HA1 (prolyl 4-hydroxylase subunit alpha 1)
- SEPTIN2 (septin 2)
- ANO6 (anoctamin 6)
- PKM (pyruvate kinase M1/2)
- RPL3 (ribosomal protein L3)
- RABGEF1 (RAB guanine nucleotide exchange factor 1)

Decreased expression (100):
- ASPH (aspartate beta-hydroxylase)
- LMO7 (LIM domain 7)
- CEACAM6 (CEA cell adhesion molecule 6)
- CD55 (CD55 molecule (Cromer blood group))
- THSD4 (thrombospondin type 1 domain containing 4)
- CEACAM5 (CEA cell adhesion molecule 5)
- PTPRM (protein tyrosine phosphatase receptor type M)
- CAV1 (caveolin 1)
- EFNA5 (ephrin A5)
- GPRC5A (G protein-coupled receptor class C group 5 member A)
- CXCL8 (C-X-C motif chemokine ligand 8)
- ACTG1 (actin gamma 1)
- CCND1 (cyclin D1)
- PHLDB2 (pleckstrin homology like domain family B member 2)
- PARP14 (poly(ADP-ribose) polymerase family member 14)
- AHNAK (AHNAK nucleoprotein)
- OSMR (oncostatin M receptor)
- ATP1B1 (ATPase Na+/K+ transporting subunit beta 1)
- MYL12A (myosin light chain 12A)
- LPP (LIM domain containing preferred translocation partner in lipoma)
- BZW1 (basic leucine zipper and W2 domains 1)
- MAML3 (mastermind like transcriptional coactivator 3)
- RNF213 (ring finger protein 213)
- FOXP1 (forkhead box P1)
- NCOA7 (nuclear receptor coactivator 7)
- CCSER1 (coiled-coil serine rich protein 1)
- TMSB10 (thymosin beta 10)
- ZMYND8 (zinc finger MYND-type containing 8)
- AGAP1 (ArfGAP with GTPase domain, ankyrin repeat and PH domain 1)
- TPM4 (tropomyosin 4)
- S100A10 (S100 calcium binding protein A10)
- SP100 (SP100 nuclear body protein)
- TRIM56 (tripartite motif containing 56)
- HSP90AA1 (heat shock protein 90 alpha family class A member 1)
- IGFBP5 (insulin like growth factor binding protein 5)
- ZSWIM6 (zinc finger SWIM-type containing 6)
- KRT7 (keratin 7)
- IFI6 (interferon alpha inducible protein 6)
- DSG2 (desmoglein 2)
- RABGAP1L (RAB GTPase activating protein 1 like)
- TPT1 (tumor protein, translationally-controlled 1)
- LDHA (lactate dehydrogenase A)
- AKAP12 (A-kinase anchoring protein 12)
- PDLIM5 (PDZ and LIM domain 5)
- IMMP2L (inner mitochondrial membrane peptidase subunit 2)
- AHNAK2 (AHNAK nucleoprotein 2)
- TNS3 (tensin 3)
- SCD (stearoyl-CoA desaturase)
- SEMA3C (semaphorin 3C)
- INTS6 (integrator complex subunit 6)
- HLA-B (major histocompatibility complex, class I, B)
- CUX1 (cut like homeobox 1)
- ETV6 (ETS variant transcription factor 6)
- GNB1 (G protein subunit beta 1)
- EHBP1 (EH domain binding protein 1)
- PLOD2 (procollagen-lysine,2-oxoglutarate 5-dioxygenase 2)
- BRIP1 (BRCA1 interacting DNA helicase 1)
- EIF4G3 (eukaryotic translation initiation factor 4 gamma 3)
- ABCC3 (ATP binding cassette subfamily C member 3)
- SLC38A1 (solute carrier family 38 member 1)
- SRGAP1 (SLIT-ROBO Rho GTPase activating protein 1)
- LGALS12 (galectin 12)
- CALM1 (calmodulin 1)
- RIMS2 (regulating synaptic membrane exocytosis 2)
- VCL (vinculin)
- SLC38A2 (solute carrier family 38 member 2)
- ACSL3 (acyl-CoA synthetase long chain family member 3)
- AREG (amphiregulin)
- ARIH1 (ariadne RBR E3 ubiquitin protein ligase 1)
- IFI44L (interferon induced protein 44 like)
- SLC7A11 (solute carrier family 7 member 11)
- SCEL (sciellin)
- NSUN6 (NOP2/Sun RNA methyltransferase 6)
- AKR1C1 (aldo-keto reductase family 1 member C1)
- EIF2AK2 (eukaryotic translation initiation factor 2 alpha kinase 2)
- NTN4 (netrin 4)
- GNAS (GNAS complex locus)
- PARD3 (par-3 family cell polarity regulator)
- NAALADL2 (N-acetylated alpha-linked acidic dipeptidase like 2)
- KLF5 (KLF transcription factor 5)
- EGR1 (early growth response 1)
- ASAP1 (ArfGAP with SH3 domain, ankyrin repeat and PH domain 1)
- KRT18 (keratin 18)
- RIGI (RNA sensor RIG-I)
- ANXA2 (annexin A2)
- PATJ (PATJ crumbs cell polarity complex component)
- SMYD3 (SET and MYND domain containing 3)
- MX1 (MX dynamin like GTPase 1)
- RAI14 (retinoic acid induced 14)
- LOC102724023 (glutamine amidotransferase class 1 domain containing 3B)
- EPS8 (EGFR pathway substrate 8, signaling adaptor)
- NABP1 (nucleic acid binding protein 1)
- MYOF (myoferlin)
- FAM107B (family with sequence similarity 107 member B)
- MYO1E (myosin IE)
- DOCK10 (dedicator of cytokinesis 10)
- CDC42BPA (CDC42 binding protein kinase alpha)
- YWHAB (tyrosine 3-monooxygenase/tryptophan 5-monooxygenase activation protein beta)
- DOCK9 (dedicator of cytokinesis 9)
- GM2A (ganglioside GM2 activator)
